Organism: Homo sapiens
Source: Enrichr library LINCS L1000 Chem Pert
Set type: genes differentially expressed after treatment with a drug or compound
Resource: https://clue.io/

Up-regulated or higher (167):
PPIG, CD1A, DYNC1LI1, SPAG7, COL18A1, NOTCH1, NRTN, CDO1, NUP188, BMP15, NEU2, BZW1, EDA, ANO10, ARHGAP35, TEX41, CD58, ANK1, LOC220594, EPS8L1, ARHGAP28, CEP85, CCR9, CCDC59, ANGPTL2,
CCDC91, CACNA1D, ZNF586, FOSL2, RBM48, ARID1A, CACNB1, AKAP17A, ZNF813, SIRT3, ZC3H7B, CA5BP1, CXCL5, P4HTM, AURKA, AKAP9, ARF3, PLS1, C6orf62, TCF12, FAM182B, NOX5, COL11A2, ITGB4, NUBP2,
PLEKHJ1, REX1BD, COPS8, CYP2D6, ANKRA2, ABCC8, AP1S2, CEP72, PDIA6, C11orf71, COPZ1, STK10, DENND2D, ADAMTS7, CXCL3, DCLK1, CCDC144A, LAP3, GOLGA1, GGA2, COQ8A, UBL4A, GYG2, BTD, HCG4B,
NOX4, TM9SF1, CALCRL, FAM53B, ATP5MJ, ABCA5, MAP3K4, LDAH, C1QA, DUSP1, AVEN, EN1, ANXA2, DNAH3, CXCL11, ADD3, GDF10, CCR1, AASS, ARL4C, MAPKAPK5, ADAM17, CTNNA1, CHMP6, NRSN2,
CD93, TMEM97, ADH5, AP3S2, ARSD, CD2BP2, H2AX, PRCP, PRKG1, ESYT1, CEP170, GPX1, GFAP, AKR1C3, ABCA6, ARHGAP33, CADM4, AHCYL2, LHFPL6, CA12, KIR3DL1, COPS7B, GADD45A, AMDHD2, GNAQ,
LDHC, DHRS12, STUM, IGFBP2, DPT, HSPH1, ABCG4, ACOT11, PLPBP, NABP1, MTERF3, COL1A1, RETREG2, IGHM, ITPR3, CDKN2A, GJB5, XK, C1QB, CASQ2, IGFBP1, CUL4B, RPS6KA1, APOE, DAG1,
APIP, ALOX5AP, GTF2E2, MELK, PAPOLB, EDEM3, CD1B, DSG2, TMEM106C, CTAGE11P, CRISP1, GNAT1, VWA7, RADX, HTR5A, RPS2P45, GHR

Down-regulated or lower (102):
ACSBG1, ACSL5, ACTR2, ACTR5, AGK, AKT1, APOBR, ARHGAP25, ASB1, ASB9, ASGR1, ASMT, ATP2A3, ATP2C1, AUH, B3GALT1, BABAM2, BAZ2A, CAMK2B, CASP3, CASP6, CD84, CDC42, CDKN2D, CDV3,
CETN3, CHIC2, CISD1, COLQ, CROCC, CYFIP2, CYP1A1, DACH1, DAXX, DBP, DEGS1, DFFA, DIAPH1, DIMT1, DMAC2L, DSP, EIF3G, ELAVL1, ELAVL2, ENC1, EXOC3, FBXO11, FERMT2, FHL1, GBX1,
GPR161, GPRASP3, GUCA2A, GZMB, HILPDA, HLA-DRA, HMG20B, HNRNPH3, HRC, HSF4, HUS1, JMJD6, KARS1, KCNJ13, KCNJ14, KPNB1, LINC01565, LSR, LYRM1, METRN, MOG, MYBL2, MYL9, NOSIP, NUP133,
NUP210, NUS1P3, OXCT1, P2RY13, PAFAH1B1, PAH, PDE4DIP, PGRMC1, PRR15L, RACK1, RECK, RFX5, SEC61A2, SHB, SMNDC1, SNTB2, SPATA6, SPTAN1, ST7, STAT5B, STC1, TGM1, TRAPPC6A, TUBB6, UBE3C,
VPS72, ZC2HC1C

Set: CPC020 VCAP 6H-BRD-K52522949-10.0
